Gene set: CPC008 VCAP 6H-trichostatin a-10.0
Species: Homo sapiens
Database: Enrichr library LINCS L1000 Chem Pert
Set type: genes differentially expressed after treatment with a drug or compound
Resource: https://clue.io/

Up-regulated or higher (234):
ACAT2, ACKR4, ACOX3, ACRV1, ADAM20, ADAMTS7, ADCYAP1, ADH5, AGO1, AGPAT1, AHCYL2, ALAD, ALAS1, ALCAM, ALDH18A1, ALDH7A1, ALDOB, ALOX15, AMDHD2, ANGPTL2, ANKMY1, ANKRA2, ANXA2, APBB2, APIP,
APLNR, APLP1, APMAP, APOE, APOOL, ARF3, ARHGAP11A, ARHGAP28, ARHGAP33, ARHGAP35, ARID1A, ARL4C, ARNT, ARPP19, ARSD, ASCC3, ASIC2, ATAD2, ATP6AP2, ATP6V0A2, ATP6V1D, AURKA, BABAM2, BAIAP2, BAP1,
BAX, BEST2, BMP15, BRMS1, BTBD7, BZW1, C10orf95, C11orf71, C1QA, C1QB, C6orf120, C6orf47, C9orf40, CA12, CA5BP1, CACNA1D, CALCRL, CAMK2B, CBFA2T2, CCDC144A, CCDC59, CCKBR, CCNA1, CCNA2, CCND2,
CCR1, CCR3, CCR9, CCT8, CD1A, CD1B, CD44, CD58, CD8B, CDC14B, CDKN1C, CELSR3, CEP350, CEP72, CFH, CHIT1, CHMP6, CLASP2, CMPK1, COG4, COL18A1, COL1A1, COPZ2, COQ8A, CPNE6,
CREM, CRISP1, CRYGA, CRYGB, CRYGC, CTSS, CYP21A2, DAG1, DAPK1, DCHS2, DCLK1, DDX52, DHRS12, DHX32, DICER1, DKC1, DMTN, DNAH3, DNAJB1, DNASE1L3, DPM2, DPT, DRD1, DUSP1, DYNC1LI1,
EDDM3B, EIF2D, ELP4, EN1, ENPP1, EPB41L1, EPHA3, EPS8L1, ERBB3, ESRRA, ESYT1, ETAA1, F10, F7, FAM168A, FAS, FBL, FBXL14, FBXO9, FIS1, FKBP6, FOSL2, FOXC2, FOXO4, FRS2,
GABRA6, GADD45A, GHR, GLI2, GLP2R, GNAI3, GNAQ, GNL3L, GOLGA1, GP9, GPAA1, GRTP1, GSTM1, GTSE1, GUCY1B2, HES1, HLA-DRA, HMGXB4, HNF4G, HSPH1, IGFBP1, IGFBP2, IKBKE, ITFG1, JMJD7,
KAT7, KEAP1, KHDRBS3, KIF15, KIR3DL1, LAMA3, LAP3, LDAH, MAGEB2, MAP3K4, MELK, MTERF3, MYNN, NABP1, NFIB, NOTCH1, NPM1, NPY, NRG1, NUDCD3, P4HTM, PACSIN3, PAGR1, PDIA6, PLS1,
POGLUT2, PPIG, PPIL2, PRCP, PRKCQ, PRSS53, PRY, PTPRC, PTPRF, RAB3GAP2, RASA1, RBM48, RHOV, RPS6KA1, SLC25A5, SLC2A6, SLC35F6, SLC37A4, SORBS3, SPAG7, STK10, STUM, TCP10L3, TEDC2, TJP1,
TLCD3A, TMEM230, TMEM97, TSC22D3, VCAM1, ZNF586, ZNF813, ZNF862, ZNF91

Down-regulated or lower (169):
ACO2, ACSBG1, ACSL5, ACTR2, ACTR5, ACVR1, ADD3, ADGRA2, ADGRE3, ADRA1A, ADSL, AGER, AGK, AKT1, ALX3, AOX1, AP3D1, APAF1, APEH, APOBEC1, ARAP2, ARHGAP32, ARHGAP33, ARHGEF40, ARID4B,
ARL3, ASB1, ASGR1, ASPN, ATP2A3, ATP2C1, ATP9A, ATXN1, AUH, AURKA, BAZ2A, BMP4, CALY, CAMK2G, CASP3, CBLB, CCNT2, CDC14A, CDV3, CHD3, CISD1, CLCNKB, CLEC7A, COA1, COL5A1,
COMT, CR2, CROCC, CSPG5, CYFIP2, CYP1A1, CYP2A7P1, DAXX, DCAF11, DDX3X, DDX43, DDX46, DEGS1, DICER1, DKK4, DMAC2L, DMP1, DNAH17, DNAI2, DNAJC4, DPT, DSP, EID1, EIF1, EIF2AK1,
EIF3G, EIF3M, ELK4, ELMO1, EPOR, ERAP2, FBXL5, FBXO11, FERMT2, FHL1, FHL2, GAPDH, GGCX, GLRX, GLRX2, GLRX3, GPR161, GRIN1, GTF2A1, GUCA2A, GUCY1A2, H2AC8, H3C8, HBB, HILPDA,
HLA-DMA, HMG20B, HRH3, HUNK, IGF2R, IGFALS, IL16, IL17RC, IL6, INF2, ING1, IPPK, JCHAIN, JMJD6, KARS1, KCNJ12, KCNJ13, KDELR2, KLF9, KLHL27, KNG1, KNL1, KRT19P2, KRT4, LINC00339,
LINC01565, LRP10, LYRM1, METRN, MOG, MTCL1, MYL9, NOSIP, NPAS1, NPR2, NUP133, NUP210, NUP93, OXA1L, P2RY13, PAFAH1B1, PCM1, PDE4DIP, PHC1, PKLR, PRDM2, PRDX6, PRR15L, RBM48, REEP5,
RFX5, RPL28, SMNDC1, SPATA6, STAT5B, STC1, STXBP1, TAP2, TDP2, TM2D3, TRAPPC6A, TRMT5, TSR3, TUBB6, UBE2L6, UBE3C, VPS72, YRDC, ZNF148
